trichostatin A-332
Homo sapiens, Harmonizome dataset CMAP Signatures of Differentially Expressed Genes for Small Molecules

Set type: small molecule perturbation
Association: gene-small molecule associations by differential expression of gene following small molecule perturbation
Measurement: gene expression by microarray

Increased expression (99):
- AAMDC (adipogenesis associated Mth938 domain containing)
- ABHD3 (abhydrolase domain containing 3, phospholipase)
- ACSBG1 (acyl-CoA synthetase bubblegum family member 1)
- ADD3 (adducin 3)
- AHNAK2 (AHNAK nucleoprotein 2)
- AQP3 (aquaporin 3 (Gill blood group))
- ARMCX2 (armadillo repeat containing X-linked 2)
- ASAP3 (ArfGAP with SH3 domain, ankyrin repeat and PH domain 3)
- ATG13 (autophagy related 13)
- ATOSB (atos homolog B)
- ATP5MC2 (ATP synthase membrane subunit c locus 2)
- ATP6V1D (ATPase H+ transporting V1 subunit D)
- BAIAP3 (BAI1 associated protein 3)
- BIK (BCL2 interacting killer)
- CAVIN1 (caveolae associated protein 1)
- CDKN2D (cyclin dependent kinase inhibitor 2D)
- CEP76 (centrosomal protein 76)
- CFAP20 (cilia and flagella associated protein 20)
- CHAC1 (ChaC glutathione specific gamma-glutamylcyclotransferase 1)
- CHST12 (carbohydrate sulfotransferase 12)
- CRY1 (cryptochrome circadian regulator 1)
- CYP46A1 (cytochrome P450 family 46 subfamily A member 1)
- DEGS1 (delta 4-desaturase, sphingolipid 1)
- DENND3 (DENN domain containing 3)
- DHRS2 (dehydrogenase/reductase 2)
- DNAJC12 (DnaJ heat shock protein family (Hsp40) member C12)
- DNAJC6 (DnaJ heat shock protein family (Hsp40) member C6)
- DPYSL4 (dihydropyrimidinase like 4)
- DRP2 (dystrophin related protein 2)
- DUS2 (dihydrouridine synthase 2)
- EFNA3 (ephrin A3)
- EFNB3 (ephrin B3)
- EHD1 (EH domain containing 1)
- ENPP4 (ectonucleotide pyrophosphatase/phosphodiesterase 4)
- EPOR (erythropoietin receptor)
- FSCN1 (fascin actin-bundling protein 1)
- FYN (FYN proto-oncogene, Src family tyrosine kinase)
- GCHFR (GTP cyclohydrolase I feedback regulator)
- GLRX (glutaredoxin)
- GM2A (ganglioside GM2 activator)
- GMCL1 (germ cell-less 1, spermatogenesis associated)
- GPRC5B (G protein-coupled receptor class C group 5 member B)
- GRK5 (G protein-coupled receptor kinase 5)
- H1-0 (H1.0 linker histone)
- H2AC11 (H2A clustered histone 11)
- HSD17B11 (hydroxysteroid 17-beta dehydrogenase 11)
- HSDL2 (hydroxysteroid dehydrogenase like 2)
- HSPA2 (heat shock protein family A (Hsp70) member 2)
- IFITM1 (interferon induced transmembrane protein 1)
- INPP4A (inositol polyphosphate-4-phosphatase type I A)
- KIF5C (kinesin family member 5C)
- KIFAP3 (kinesin associated protein 3)
- KLHL25 (kelch like family member 25)
- LGALS1 (galectin 1)
- LUZP1 (leucine zipper protein 1)
- MAN1C1 (mannosidase alpha class 1C member 1)
- MAP1LC3B (microtubule associated protein 1 light chain 3 beta)
- MBNL2 (muscleblind like splicing regulator 2)
- MCOLN1 (mucolipin TRP cation channel 1)
- MFSD12 (major facilitator superfamily domain containing 12)
- MLF1 (myeloid leukemia factor 1)
- MMD (monocyte to macrophage differentiation associated)
- MYO9B (myosin IXB)
- NKIRAS2 (NFKB inhibitor interacting Ras like 2)
- NOSIP (nitric oxide synthase interacting protein)
- OMG (oligodendrocyte myelin glycoprotein)
- OR7E156P (olfactory receptor family 7 subfamily E member 156 pseudogene)
- PADI3 (peptidyl arginine deiminase 3)
- PDE6D (phosphodiesterase 6D)
- PGRMC2 (progesterone receptor membrane component 2)
- PIK3CD (phosphatidylinositol-4,5-bisphosphate 3-kinase catalytic subunit delta)
- PITPNA (phosphatidylinositol transfer protein alpha)
- PLPPR2 (phospholipid phosphatase related 2)
- POLD4 (DNA polymerase delta 4, accessory subunit)
- RAB40B (RAB40B, member RAS oncogene family)
- RNF24 (ring finger protein 24)
- RNFT1 (ring finger protein, transmembrane 1)
- RNFT2 (ring finger protein, transmembrane 2)
- RTN2 (reticulon 2)
- SAT1 (spermidine/spermine N1-acetyltransferase 1)
- SECISBP2L (SECIS binding protein 2 like)
- SERINC5 (serine incorporator 5)
- SERPINB5 (serpin family B member 5)
- SERPINB9 (serpin family B member 9)
- SERPINI1 (serpin family I member 1)
- SFXN3 (sideroflexin 3)
- SH3BGR (SH3 domain binding glutamate rich protein)
- SH3GL3 (SH3 domain containing GRB2 like 3, endophilin A3)
- SLC26A2 (solute carrier family 26 member 2)
- SLC8B1 (solute carrier family 8 member B1)
- SWAP70 (switching B cell complex subunit SWAP70)
- TRAPPC14 (trafficking protein particle complex subunit 14)
- TUT7 (terminal uridylyl transferase 7)
- ULBP2 (UL16 binding protein 2)
- UNC119 (unc-119 lipid binding chaperone)
- VRK3 (VRK serine/threonine kinase 3)
- WDR47 (WD repeat domain 47)
- ZCCHC24 (zinc finger CCHC-type containing 24)
- ZDHHC11 (zDHHC palmitoyltransferase 11)

Decreased expression (98):
- NUP62 (nucleoporin 62)
- POGK (pogo transposable element derived with KRAB domain)
- PPP1R8 (protein phosphatase 1 regulatory subunit 8)
- YJU2 (YJU2 splicing factor homolog)
- PLEKHM2 (pleckstrin homology and RUN domain containing M2)
- TNS3 (tensin 3)
- ASPSCR1 (ASPSCR1 tether for SLC2A4, UBX domain containing)
- PALS2 (protein associated with LIN7 2, MAGUK p55 family member)
- ZIC1 (Zic family zinc finger 1)
- AEN (apoptosis enhancing nuclease)
- UBTF (upstream binding transcription factor)
- TGM5 (transglutaminase 5)
- CBFA2T3 (CBFA2/RUNX1 partner transcriptional co-repressor 3)
- GPR21 (G protein-coupled receptor 21)
- SURF2 (surfeit 2)
- ERO1A (endoplasmic reticulum oxidoreductase 1 alpha)
- SLC67A1-AS (SLC67A1 antisense RNA)
- ATP2A1 (ATPase sarcoplasmic/endoplasmic reticulum Ca2+ transporting 1)
- PIK3C2B (phosphatidylinositol-4-phosphate 3-kinase catalytic subunit type 2 beta)
- SEMA4C (semaphorin 4C)
- INHBB (inhibin subunit beta B)
- GABPB1 (GA binding protein transcription factor subunit beta 1)
- SLC4A2 (solute carrier family 4 member 2)
- MYC (MYC proto-oncogene, bHLH transcription factor)
- ARHGEF5 (Rho guanine nucleotide exchange factor 5)
- CCND1 (cyclin D1)
- METTL8 (methyltransferase 8, tRNA N3-cytidine)
- CA11 (carbonic anhydrase 11 (inactive))
- ZFHX3 (zinc finger homeobox 3)
- HDAC7 (histone deacetylase 7)
- HBD (hemoglobin subunit delta)
- CDK5RAP2 (CDK5 regulatory subunit associated protein 2)
- NKAIN1 (sodium/potassium transporting ATPase interacting 1)
- IRS1 (insulin receptor substrate 1)
- CALHM2 (calcium homeostasis modulator family member 2)
- GTF2I (general transcription factor IIi)
- GATA3 (GATA binding protein 3)
- FOXD1 (forkhead box D1)
- PTDSS2 (phosphatidylserine synthase 2)
- GMIP (GEM interacting protein)
- NCKAP1L (NCK associated protein 1 like)
- SLC29A2 (solute carrier family 29 member 2)
- TMEM176A (transmembrane protein 176A)
- CHD2 (chromodomain helicase DNA binding protein 2)
- PLCXD1 (phosphatidylinositol specific phospholipase C X domain containing 1)
- BTBD2 (BTB domain containing 2)
- C1orf159 (chromosome 1 open reading frame 159)
- ACVR2B (activin A receptor type 2B)
- GMEB1 (glucocorticoid modulatory element binding protein 1)
- SLC34A2 (solute carrier family 34 member 2)
- CAPN15 (calpain 15)
- CLCN6 (Cl-/H+ antiporter 6)
- TRIB3 (tribbles pseudokinase 3)
- SPOCK1 (SPARC (osteonectin), cwcv and kazal like domains proteoglycan 1)
- DYNC1I1 (dynein cytoplasmic 1 intermediate chain 1)
- KEAP1 (kelch like ECH associated protein 1)
- SMYD5 (SMYD family member 5)
- MEPE (matrix extracellular phosphoglycoprotein)
- ALX1 (ALX homeobox 1)
- MMACHC (metabolism of cobalamin associated C)
- KCNF1 (potassium voltage-gated channel modifier subfamily F member 1)
- DUSP22 (dual specificity phosphatase 22)
- LIAS (lipoic acid synthetase)
- ACKR3 (atypical chemokine receptor 3)
- IRX4 (iroquois homeobox 4)
- EDA2R (ectodysplasin A2 receptor)
- RASGRP1 (RAS guanyl releasing protein 1)
- GALNT14 (polypeptide N-acetylgalactosaminyltransferase 14)
- TMPRSS5 (transmembrane serine protease 5)
- ZHX2 (zinc fingers and homeoboxes 2)
- ADNP (activity dependent neuroprotector homeobox)
- HIRIP3 (HIRA interacting protein 3)
- PFAS (phosphoribosylformylglycinamidine synthase)
- BATF (basic leucine zipper ATF-like transcription factor)
- ESRP2 (epithelial splicing regulatory protein 2)
- TGFBRAP1 (transforming growth factor beta receptor associated protein 1)
- CRYAB (crystallin alpha B)
- MEPCE (methylphosphate capping enzyme)
- ZXDC (ZXD family zinc finger C)
- TRPS1 (transcriptional repressor GATA binding 1)
- EXOSC10 (exosome component 10)
- P2RY6 (pyrimidinergic receptor P2Y6)
- DKK1 (dickkopf Wnt signaling pathway inhibitor 1)
- ZFP36L2 (ZFP36 like 2 zinc finger CCCH-type)
- TSKU (tsukushi, small leucine rich proteoglycan)
- PPRC1 (PPARG related coactivator 1)
- COG7 (component of oligomeric golgi complex 7)
- CTCF (CCCTC-binding factor)
- SNRNP35 (small nuclear ribonucleoprotein U11/U12 subunit 35)
- MYOC (myocilin)
- WDR13 (WD repeat domain 13)
- CCNL2 (cyclin L2)
- FOXRED2 (FAD dependent oxidoreductase domain containing 2)
- NIPAL2 (NIPA like domain containing 2)
- BHMT (betaine--homocysteine S-methyltransferase)
- XBP1 (X-box binding protein 1)
- LRFN4 (leucine rich repeat and fibronectin type III domain containing 4)
- MMRN2 (multimerin 2)
